Gene list: Adopt Pressure Overload Inducing GSE121308 1
Species: Mus musculus
Database: Enrichr library RNAseq Automatic GEO Signatures Mouse
Study: GSE121308
Set type: genes differentially expressed between conditions of a GEO RNA-seq study

Up-regulated or higher (250):
Hspa4, Wdr12, Slc1a4, Sdhaf1, Nppb, Apex1, Ppm1j, Ptp4a1, Gclc, Dap, Synpo2l, Hbegf, Abra, Gm4540, Slc12a4, Rap2b, Tnfrsf11b, Adamts2, Pdlim1, Uck2, Rad17, Taf10, Creb3, Marcksl1, Xpnpep1,
Lamc2, Wdr1, Fam20a, Tgfb1i1, Eif1a, Fxyd5, Pdlim7, Sco1, Ip6k3, Msra, Prss23, Eef1e1, Nr4a1, Emc6, Baz1a, Tbrg4, Prnp, Dnajc11, Pop5, Smim30, Tomm5, Mmp14, Gtf2f1, Septin6, Lsm3,
Hr, Fdx2, Acta1, Fzd2, Rps27l, Nol12, Wdr75, Jpt1, Rrp12, Arxes2, Spsb4, Ptma, Gm11627, Rhoc, Nop58, Klhl40, Cmas, E2f3, Hspb7, Srm, F2r, Rpl38, Slitrk4, Mrps34, Slc35a4,
Gbe1, Ipo4, Ccnd2, Mrpl35, Timm8a1, Actc1, Cct3, Babam2, Leo1, Pdss1, Ano4, Lrp13, C1qtnf6, Sytl2, Cdk4, 2510039O18Rik, Ergic1, Ankrd23, Cnksr2, Gm7993, Pgam1, Lhfpl2, Bag2, Creb3l1, Nppa,
Fstl3, Vma21, Ppp1r14b, Smpd1, Plat, Fstl4, Lrrc59, Cltb, Plekho1, Ptgis, Myl12b, Rcan1, Gars1, Eif4a1, Mmp23, P2rx5, Tceal8, Prep, Ascc2, 1810055G02Rik, Psmb10, Aopep, Sik1, Bysl, Prelid3b,
Sephs2, Pcbp4, Mlxipl, Ube2f, Slc25a23, Tubb6, Ppif, Actn4, Rnf115, H2ac18, Ywhaq, Mrpl19, Slc7a5, Eme2, Ppfia4, Synpo, Cenpa, Anapc15, Nhp2, Cyrib, Cnn3, Trp53, Krtcap2, Rangap1, 1500009L16Rik,
Myh10, Tgm2, Atic, Aen, Nrip3, Haus8, Tubb2a, Tceal7, Timm10, Ranbp1, Man2b2, Ppm1e, Pno1, Pinx1, Vps29, Klhl34, Tceal9, Rccd1, Plcxd2, Arnt2, Hspa1l, Nme1, Tatdn1, P3h2, Alg3,
Anxa1, Mtpn, Hectd2, Hspbp1, Zfp593, Pik3r3, Nop16, Dct, Adamtsl5, Adamts8, Dbn1, Optn, Fhl1, Def8, Nrep, Xirp2, Hsp90aa1, Bhlhe40, Eef1akmt1, Otub1, Bex1, Rwdd4a, Tpm2, Snrpf, Glipr2,
Fbl, Myl12a, Tnfrsf12a, Tspan9, Isca2, Tceal5, Gpatch4, Snrpd1, Ankrd1, Eif4a-ps4, Qsox1, Ciapin1, Mthfd1, Pgam5, Myo9b, Dctd, Serf1, Pole4, Pmepa1, Odc1, Rai14, Arf6, Wnt5b, Gask1b, 9130401M01Rik,
Prkag3, Smpx, Mrps2, Nudt18, Top1mt, Clic1, Nop56, Ran, Slc39a7, Eif4a3, Mettl1, Ubiad1, Mybpc2, Ung, Ehbp1l1, Ckap4, Itga9, Rnd1, Polr3d, Slc20a1, Gm5113, Kif26b, Cox19, Rrp15, Klhl6

Down-regulated or lower (250):
4921524J17Rik, Abca1, Abca6, Abcd1, Abcd2, Abhd18, Abr, Acacb, Acadm, Acsm5, Adamts5, Adamts7, Adamtsl4, Adcy6, Adcy9, Adi1, Agtr1a, Akap9, Aldh1l2, Aldh6a1, Aldh9a1, Angpt1, Ankrd50, Ankrd63, Aox1,
Aqp4, Arhgap20, Arhgap26, Arrdc4, Art5, Asb14, Asb5, Atg14, Bcl2l11, Bcl9, C1galt1, Ca14, Capn7, Castor2, Cbx7, Cd101, Cd163, Cdk19, Cdkn1b, Cenpf, Chrm2, Cirsr, Clpx, Cmbl, Cnot6l,
Cnst, Col28a1, Crbn, Crebbp, Crebl2, Crebrf, Creg1, Ctsh, Cyb5r2, Cyp3a13, Cyp4b1, Cyp4f16, Ddb2, Dgkz, Dixdc1, Dnaaf9, Dnajc28, Dop1b, Dpyd, Dpysl4, Dpysl5, Efemp1, Eif4b, Eif4e3, Emp2,
Enpp2, Entpd5, Hlf, Epb41l4b, Epha7, Ephx2, Etfbkmt, Etfdh, Ezh1, Farp2, Fbxo31, Fdft1, Fgd6, Fign, Flvcr2, Foxj2, Foxo3, Gabpa, Ganc, Gcnt1, Gfod1, Ghr, Gm14057, Gm14421, Gm6445,
Gm6505, Gm9821, GM9864, Gnpat, Gpm6a, Gramd1b, Gstp2, Hbp1, Hdac5, Heca, Hnmt, Hrk, Htra3, Il10rb, Ip6k1, Irx1, Irx3, Itpr1, Itpr2, Kcna2, Kcnj5, Khdrbs3, Kif28, Kif6, Kiz,
Klf11, Klhdc1, Klhl24, Klhl33, Klhl38, Letm2, Lgals4, Lmo7, Lrp4, Lrp6, Lrrc75b, Maf1, Maob, Map3k5, Mid2, Mindy4, Mindy4b-ps, Mllt3, Mllt6, Ms4a4d, Mtmr14, Mturn, Myh14, Mylk3, Myzap,
N4bp2, Naa35, Nadk2, Ncoa2, Ndnf, Nectin2, Nedd4l, Nhsl1, Nlrp10, Noct, Nod1, Nqo2, Nrxn2, Nsmaf, Numa1, Oga, Omd, Oxr1, Pcmtd1, Pcmtd2, Pcnt, Pdk2, Pdp1, Phactr2, Phkg1,
Phlpp1, Pik3ip1, Pla2g5, Plekha5, Pnpla8, Ppfibp2, Ppip5k2, Ppm1k, Ppp1ccb, Ptpn3, Pxmp4, Pygo1, Rab3d, Ralbp1, Rasd1, Rasef, Rbfox1, Rbl2, Reln, Rfx3, Ric8b, Ripor2, Rit1, Rmnd5a, Rnf150,
Rock1, Rtn2, Runx1t1, Rxra, Schip1, Scn7a, Selenbp1, Selenbp2, Selenop, Senp7, Sgip1, Slc25a12, Slc27a1, Slc2a12, Slc38a6, Slc41a1, Sncaip, Ssh3, Sspn, Stard13, Stc2, Sult1a1, Svip, Tbc1d16, Tcea3,
Tfdp2, Tgfbr3, Thrb, Thsd4, Tmc7, Tmem164, Tmem179, Tmem182, Tmem245, Tmem94, Tmtc1, Tnni2, Tnrc18, Tppp, Tshz2, Txlnb, Ubr2, Upf2, Vps13c, Wdr31, Wnk2, Ypel3, Zfp395, Zfyve1, Zhx3
